Set: RAF1 knockdown 96h HEPG2
Species: Homo sapiens
Database: Enrichr library L1000 Kinase and GPCR Perturbations
Set type: genes differentially expressed after knockdown, knockout, mutation or overexpression of the named gene
Resource: https://clue.io/

Up-regulated or higher (300):
AVPR1A, RBPJL, BAZ2A, KLF17P1, ZSWIM1, CYLC1, CEACAM4, EGF, ACRV1, IGH, RPL13A, SHH, TPT1, CDX4, SLC1A3, ST8SIA5, BAZ1B, GNB1L, QTMAN, CCDC30, PCDHGB6, RAE1, RPL39, TREH, POU2F2,
NPY2R, MKRN7P, SSTR4, CDH22, CYP4A11, CNOT4, NOL10, MYL10, PCDHA2, ZNF205-AS1, RAB30, MIP, ATP2B3, SDHB, RBM48, LOC441601, PCDHGA1, ADRA2B, RPS15A, CNKSR2, LMTK2, TAF1, NAG18, FUT7, NOVA2,
CHRND, AGAP2, KLK5, PKDREJ, DEFB126, CDH9, ALX3, GLP1R, ZIC4, SNAPC4, CCDC121, PVT1, LOC284244, CARD14, STK11, ASMTL-AS1, POM121L9P, GUCY2F, EDRF1, CRHR1, LOC441204, RPL41, CELF3, HEXA-AS1, GPX5,
NDUFAF5, TBX1, KIF25, AZGP1P1, TBC1D29P, ACSM1, RPS3A, PDE1B, HYDIN, GRM5, PMFBP1, RPS14, RGS7, INHA, PRDM16, KCNA4, TBR1, APC2, CHRNA4, LFNG, RAX, TAF6L, ZNF442, GOLGA8B, WNT2B,
TNR, VN1R1, CNGB1, VPS50, GIPR, ZNF571, NEU2, OR2B6, ATF7, FLJ20712, TRMT61A, C1orf115, HRAS, OR7E24, PCDHGA8, MTHFR, TBCC, ZNF493, ASCL3, LTF, LOC100506571, KCNJ5, NKRF, DLGAP2, ZFTRAF1,
SCARB1, RPL18, WDR73, CHD2, TECTA, NEUROG3, DNAAF8, ZNF280B, ELP6, RPL7A, LOC100131510, CT62, KIF17, CCDC15, FAM182B, RPL9, LINC00588, AKAP4, EEF1A1, IL3, SCAND2P, CCT8L2, H2BC15, ALKBH1, DLGAP1,
DNAJB14, DBF4B, SLC22A14, IQCK, CT55, ZSCAN12, OR6A2, DMD, POLR1HASP, EPB41L4A-DT, SPAG11A, ZBTB3, VENTXP1, LAMA1, RPS12, MCAT, WIF1, PDCD1, CPLANE2, TEC, HRH2, KHDC4, KCNQ4, ADAMTS7, PRPS1L1,
RPS18, ORC4, FRMD8, BCL2, RHO, TNNI3K, PHEX, EDDM3A, NPC1, PCDHGA11, PDE7B, PPAN, AVPR2, NYX, ZNF235, OVOL2, LOC646934, CPN2, NAT8B, IKZF2, NUDT7, GABRG2, FAM204A, BRS3, PRDM9,
FSCN2, MC2R, IGHG1, ADAMTS8, SIRT5, CACNA1G, ZNF35, TEX28, C14ORF56, TEX13A, ELK1, THRA, OR7C1, TRMT44, S1PR2, MAU2, RPS4X, AKAP3, EFNA3, SPINT3, C5AR2, ARSD, PSMD12, RPSA, TAF1C,
TNXB, ASAP3, MYCNOS, PGK2, NEUROD4, TULP1, ADAM22, SNRNP70, GOLGA6A, KIAA0509, RPS23, ADAM5, RREB1, BFSP2, RPGRIP1, RPL23A, EOLA2, LOC100129648, LINS1, GUCY2D, GPR50, MAGEB4, TACO1, PCDHGA9, CCDC85B,
ZNF639, CCDC33, PRKN, EMILIN2, ELL, DCAKD, RPS24, KNL1, SPAM1, FSHR, TBX6, CAPN11, SMNDC1, RNF17, NFKB2, SPIN2A, RPL37, TMEM59L, PDIA2, CEMP1, GRIN1, SOX18, ZFPL1, PTK2B, GRTP1,
CRHR2, METAP2, RPL27, GPR173, TP53AIP1, SAA3P, RIC3, C19orf73, CACNA1I, ANKS1B, FLJ11710, SERPINA10, EED, ABCB11, ZNF79, POM121L2, FAM66D, ADRA1A, RIMS2, PRKACG, TIMM8A, GPATCH2L, IGHA1, RBM5, RPS10

Down-regulated or lower (300):
ABHD6, ABI2, ACSL4, ADAM19, ADRA1D, AGBL5, AGO1, AKR1C1, AKR1C2, ALLC, ANK1, ANXA13, ARHGAP1, ARHGEF10L, ARHGEF12, ARSB, ARSF, ATP1B1, ATP9B, B3GNT3, BECN1, BFAR, BLVRA, BMP3, BORCS8,
BRME1, BTN1A1, BTNL2, C22orf46P, C2orf68, CALD1, CALU, CARD10, CASP7, CCAR2, CCN2, CCRL2, CCSER2, CDK5, CDKN2A-AS1, CDON, CEP112, CEP250, CHST3, CLOCK, CNDP2, CNTRL, COG2, CPLX2, CTDSP1,
CTDSPL, CTSB, CYP2C19, CYTH4, DDR1, DLX6, DMTN, DNAJB12, DNAJB5, DNAJC16, DNM2, DOCK6, DPYSL2, DRAP1, DUSP3, DUSP7, EDA, EGFR, EIF4G2, ENTREP3, EPB41L1, EPHA2, EPHB2, ETFB, EVPL,
EXOC6B, FAM120A, FAM168B, FASLG, FAT1, FBXO41, FKBP15, FKBP9, FN1, FOCAD, FOXA2, FOXL1, FRAS1, GAL3ST1, GALK1, GCC1, GCFC2, GDAP1L1, GDF15, GID4, GLG1, GNAI2, GNRH2, GP6, GPR107,
H2AP, HABP4, HDLBP, HLCS, HOXD9, HS3ST3B1, HTR1A, HTR6, ICMT, IER3, IGHV5-78, INPP1, INSRR, INVS, IPO8, ITGB1, ITGB5, JADE2, JAG1, JPT2, KAT6A, KCNA3, KDELR2, KEL, KIFC3,
KRT23, KSR1, LARGE1, LCAT, LENEP, LGALS3BP, LILRA6, LILRB1, LIMK1, LINC00312, LINC00474, LINC01963, LMAN2, LOC100131532, LOC730101, LPP, LRP1, LRRC3, LRTM1, MAP2K2, MAP4K4, MAPK13, MCPH1, MEAK7, MEPE,
METTL9, MFAP2, MORC2, MPRIP, MTMR8, MTR, MTSS2, MVB12B, MYC, MZT2B, N4BP2L2-IT2, NBR2, NCOR1, NIN, NIPSNAP1, NKX6-1, NPHP1, NPY6RP, NRDC, NSD3, NUMB, NUP93, OPRD1, OR2F1, OSBPL10,
OTOF, OXCT2, P4HA1, PACC1, PACS2, PAX5, PBRM1, PCBP3, PCGF2, PCNA, PCSK6, PHF2, PHKA2, PHLDA2, PKP4, PLD1, PLEKHA1, PLEKHA8P1, PLIN2, PLLP, PLPBP, POFUT2, PPP2R5D, PPY2P, PRKCA,
PRUNE1, PSMB5, PSMD1, PTGER1, PTPN12, PTPRJ, PTTG1IP, QPCTL, RAD54L2, RASSF8, RBM4, RCAN3, REN, RGS11, RIMS3, RIPOR1, RPL13P5, RPS6, RRBP1, RRM1, RRP1B, RSU1, RTEL1, S100A13, SBSPON,
SEMA3B, SEMA4F, SETD3, SGCD, SGPL1, SH3PXD2A, SH3TC2, SHBG, SLC16A3, SLC2A1, SLC37A4, SLC6A5, SMAD9, SMARCC1, SMYD5, SNTB2, SPDL1, SPRYD7, SPTB, SRC, STAMBP, STARD7, STMN1, STX2, STX4,
SVIL, SYDE1, SYNPO2L, SYPL1, SYT13, TACC1, TADA3, TAP2, TBC1D1, TBC1D22A, TBL1Y, TCF3, TGFB1I1, TGOLN2, THOC5, TIMM17B, TIMP1, TLE2, TLR8, TMCC1, TMED10, TMEM39A, TMEM39B, TMEM50A, TMF1,
TNFSF12, TNK1, TNKS, TOP3A, TPGS2, TSR3, TTLL5, TUBA1A, TUBG1, TYMS, UBE2I, UBE3B, URB1, VCL, VPS41, WNT1, XYLB, YLPM1, ZBED4, ZBTB1, ZFP64, ZNF3, ZNF41, ZNF460, ZNF536
